Set: GSE168097 0 V 2 EPINEPHRINE HUMAN
Species: Homo sapiens
Database: Enrichr library RummaGEO DrugPerturbations 2025
Study: GSE168097
Set type: genes differentially expressed after treatment with a drug or compound
Resource: https://rummageo.com/

Up-regulated or higher (89):
- RNF182 (ring finger protein 182)
- RAVER2 (ribonucleoprotein, PTB binding 2)
- GJA3 (gap junction protein alpha 3)
- HCFC1 (host cell factor C1)
- TMC3 (transmembrane channel like 3)
- PEG10 (paternally expressed 10)
- GLDN (gliomedin)
- PALM2AKAP2 (PALM2 and AKAP2 fusion)
- STARD4 (StAR related lipid transfer domain containing 4)
- PPM1J (protein phosphatase, Mg2+/Mn2+ dependent 1J)
- CKAP2L (cytoskeleton associated protein 2L)
- OXGR1 (oxoglutarate receptor 1)
- CCL2 (C-C motif chemokine ligand 2)
- LARP1 (La ribonucleoprotein 1, translational regulator)
- CCDC120 (coiled-coil domain containing 120)
- ARMCX4 (armadillo repeat containing X-linked 4)
- VEGFA (vascular endothelial growth factor A)
- SBDS (SBDS ribosome maturation factor)
- NT5DC2 (5'-nucleotidase domain containing 2)
- JARID2 (jumonji and AT-rich interaction domain containing 2)
- TMEM158 (transmembrane protein 158)
- AEBP1 (AE binding protein 1)
- SLC7A5 (solute carrier family 7 member 5)
- MAP1B (microtubule associated protein 1B)
- BTNL9 (butyrophilin like 9)
- OAS3 (2'-5'-oligoadenylate synthetase 3)
- EIF4G1 (eukaryotic translation initiation factor 4 gamma 1)
- MROH7 (maestro heat like repeat family member 7)
- PVRIG (PVR related immunoglobulin domain containing)
- CDK3 (cyclin dependent kinase 3)
- INSL6 (insulin like 6)
- RNF212 (ring finger protein 212)
- LAX1 (lymphocyte transmembrane adaptor 1)
- RAB11FIP1 (RAB11 family interacting protein 1)
- IVNS1ABP (influenza virus NS1A binding protein)
- DNAJC15 (DnaJ heat shock protein family (Hsp40) member C15)
- PTGFRN (prostaglandin F2 receptor inhibitor)
- HLA-DRB3 (major histocompatibility complex, class II, DR beta 3)
- EPB41L1 (erythrocyte membrane protein band 4.1 like 1)
- PCDHA6 (protocadherin alpha 6)
- CRMP1 (collapsin response mediator protein 1)
- PCDH10 (protocadherin 10)
- INSL4 (insulin like 4)
- MBNL3 (muscleblind like splicing regulator 3)
- PLA2G4D (phospholipase A2 group IVD)
- TFPI2 (tissue factor pathway inhibitor 2)
- TP53 (tumor protein p53)
- ZDHHC11B (zDHHC palmitoyltransferase 11B (putative))
- GFPT2 (glutamine--fructose-6-phosphate transaminase 2)
- ATXN2L (ataxin 2 like)
- PCSK4 (proprotein convertase subtilisin/kexin type 4)
- QSER1 (glutamine and serine rich 1)
- MFHAS1 (multifunctional ROCO family signaling regulator 1)
- ODAD2 (outer dynein arm docking complex subunit 2)
- C8orf44-SGK3 (C8orf44-SGK3 readthrough)
- IFNE (interferon epsilon)
- GNPDA1 (glucosamine-6-phosphate deaminase 1)
- SCD (stearoyl-CoA desaturase)
- SPDYE5 (speedy/RINGO cell cycle regulator family member E5)
- OTOG (otogelin)
- ATP2B4 (ATPase plasma membrane Ca2+ transporting 4)
- SLC9C1 (solute carrier family 9 member C1)
- LIF (LIF interleukin 6 family cytokine)
- CDK6 (cyclin dependent kinase 6)
- PTK6 (protein tyrosine kinase 6)
- MUC16 (mucin 16, cell surface associated)
- FXYD5 (FXYD domain containing ion transport regulator 5)
- SNCA (synuclein alpha)
- CMYA5 (cardiomyopathy associated 5)
- TMEM59L (transmembrane protein 59 like)
- ICAM1 (intercellular adhesion molecule 1)
- MYH10 (myosin heavy chain 10)
- NAMPT (nicotinamide phosphoribosyltransferase)
- PROSER2 (proline and serine rich 2)
- VWA1 (von Willebrand factor A domain containing 1)
- VSTM1 (V-set and transmembrane domain containing 1)
- LAMB3 (laminin subunit beta 3)
- SACS (sacsin molecular chaperone)
- KCNG1 (potassium voltage-gated channel modifier subfamily G member 1)
- PLAU (plasminogen activator, urokinase)
- TNNC1 (troponin C1, slow skeletal and cardiac type)
- PPIF (peptidylprolyl isomerase F)
- SCARB1 (scavenger receptor class B member 1)
- PTPRF (protein tyrosine phosphatase receptor type F)
- POU3F3 (POU class 3 homeobox 3)
- SRSF5 (serine and arginine rich splicing factor 5)
- KYNU (kynureninase)
- BDKRB1 (bradykinin receptor B1)
- BCAM (basal cell adhesion molecule (Lutheran blood group))

Down-regulated or lower (96):
UBC DSEL DENND1B GAPDH GDF5 MRPL13 EEF1G EID1 RPS27L LOX RENBP TRIM22 OAZ1 TNFRSF14 RPS17 RPS2 RPS24 RPL37A CITED2 ZMAT3 EDN1 FILIP1 F8A1 RPS9 KRABD1
EEF1A1 RPLP0 TMEM50A RPL7A CLDN16 CCNG1 PHLDA3 RPS19 ZNF14 FHL2 FAT4 GJA1 RIMBP3 TRAM1L1 RPL37 TRAM1 PRRX2 ATP6V0E1 TUSC1 RPL7 WDR1 TIPARP RPL29 BEST3 NEDD9
MAP3K7 SNRPN RPS3A LPAR1 ANGPT1 C14orf132 CPPED1 CDPF1 RPS6 SLITRK5 VOPP1 MCAM SCD5 BAX TM2D2 H2BC4 FIGNL1 ID3 RPL13A ANXA2 HERC4 RBM42 RPL38 CD63 HSPB6
NAALADL1 MYL6 LGALS1 GLMP RCCD1 TFAP2A PRSS12 TCEAL6 ATP5PD IKZF2 PDE1A RPL18A CDC50A CADM3 CHST10 FTL RPL15 GLRX FCMR PCDHGB4 PHETA2
